Organism: Homo sapiens
Source: Enrichr library RNAseq Automatic GEO Signatures Human
Set type: genes differentially expressed between conditions of a GEO RNA-seq study

Up-regulated or higher (250):
IFIT1 AL356806.3 TRGC1 MX2 KRT76 AMPD1 ZNFX1 GRAMD2A RP11-140L24.4 LIX1 IDO1 RNASE9 GDF7 HDX CD274 CCL11 DDX60 LAMB4 WWP1P1 LRRC10 DDX60L TNFAIP3 ERAP2 MYH15 BEST3
MUCL3 SMARCE1P3 LGR5 GBP3 HERC5 IFNA6 TOPORSLP DAPP1 LCT RAD1P2 RP1-136J15.5 RPSAP42 DTX3L LRTM3 RPE65 STAT2 TMC1 METTL15P1 HLA-DQA2 FREM3 ANKRD26P1 OR52B3P STPG4 TRIM69 GBP1
ACTC1 HEATR9 CPHL1P RP11-642E20.2 GOLGA6A F13B SLC6A4 RSAD2 RP11-172C16.4 MTO1 TRIM21 RP11-466G12.3 PKMP3 FAP RNF183 CMPK2 IFIT5 RP11-65B23.3 TLR3 STON1-GTF2A1L ZNF560 CCDC73 SLC25A5P8 NFKBIZ HLA-DOA
ZKSCAN8P2 SIM1 CFHR2 TBR1 RAB3C TMEM255A FBXO39 DNAH12 HMGB1P13 MX1 PTGER3 RP11-629B11.4 OAS1 KIF4B MTRNR2L8 ASB17 XIRP1 TEK APOL6 GCA LPA LDHC TG ADGRF2P IFI44
MTRNR2L12 SLC17A6 ARHGAP6 ZC3HAV1 SP100 NDUFB4P11 XAF1 AGXT2 APOL2 OTOR IMMP1LP2 NAALAD2 GBP4 RP11-434I12.5 SDAD1P2 MSH4 FRZB PSMC1P7 CCL7 LMOD2 CTD-3092A11.3 GIMAP8 PLSCR2 C8orf89 IL36R
TTC21A RP11-849F2.7 IFNA5 PARP12 BATF2 MTRNR2L11 BEND4 IKZF1 IFNL2 PARP9 KRT28 TRIM38 CH25H FHL5 NLRC5 USP44 ASB15 PPBPP2 NME5 CFHR5 MTRNR2L4 RP11-642E20.3 IFIT3 SAMD9 IFI44L
USP18 CFAP70 ITGA1 CYP2C8 PLSCR1 AC002519.6 AMY2A RP11-79P5.10 SAMD9L IFNB1 RP4-641G12.3 CMYA5 PCARE IFIT2 SLC16A12 OR5K2 FAM177B ALLC OR52B4 KLB MTHFD2P6 HLA-DPA1 GCG SLC1A2 TEKT1
OPN5 TAFA4 ARHGEF6 RASGRP3 SLC7A14 IRF2 NEB HELZ2 OASL TNFSF10 CCDC181 PRSS12 KRT8P28 CAMK4 SPATA16 GYS2 BEST1 TRANK1 PARP15 ZNF107 PLEKHS1 IFI16 ZSWIM5P3 IRF1 AGBL3
KLHL3 CXCL9 NXPE1 PARP14 CCL5 CTD-2552B11.3 NT5C3A ZC3H10 CRISP2 SGIP1 IFIT6P CMC1 YTHDF2P1 IL22RA2 SP110 IFIT1B ABI3BP CLEC4D CDO1 STAP1 KCNH7 IFNL3 SLC45A2 ERICH3 PPM1K
RP11-758I14.3 FBXW10B DCLK3 GUSBP5 IFI6 DLGAP1 ADAMTS6 RPL5P33 NXPE4 RIGI NUP210L SLC26A3 TDRD7 PKHD1L1 ACSM1 OAS2 MOBP HSPBAP1 PPP3R2 FAM228B IFIH1 KCNB1 CFHR4 APOOP4 RXFP1

Down-regulated or lower (250):
AARS1, ABCC3, ABCF2, ABHD2, ABTB3, ACACA, ACLY, ACOX1, ACTG1, ACTN1, ACTN4, AHCY, AHNAK, AHNAK2, ALAS1, ALDH18A1, ALDH3B1, ALDOA, ANLN, AP2B1, APEH, APP, AQP3, ASNS, ATF4,
ATP2B1, ATRN, BAMBI, BCAP31, C3, C5, CD151, CDC42BPB, CENPF, CH507-42P11.8, CHAC1, CHD4, CIT, CKAP5, CLSTN1, CLTC, CLU, CNNM1, COG4, COL4A2, COL4A6, COL5A2, COPA, COPG1, CPD,
CPT1A, CTNNA1, CTNNB1, CTSD, CYFIP1, DCTN2, DDB1, DDIT4, DHCR24, DHX9, DNMT1, DPYSL2, DYNC1H1, EEF2, EFTUD2, EGFR, EIF3C, EIF4G1, ENO1, EPHA2, EPRS1, ESYT1, EZR, FADS1, FADS2,
FASN, FAT1, FBN2, FLII, FLNA, FLNB, FN1, FRAS1, GANAB, GARS1, GCN1, GEMIN5, GGT1, GLG1, GLUD1, GNE, GOLGB1, GRN, GTF3C1, HADHA, HIP1, HKDC1, HSP90AB1, HSP90B1, HSPA1A,
HSPA4, HSPA5, HSPA9, HYOU1, IARS1, IGFBP3, IGFBP4, ILF3, IPO4, IQGAP1, IQGAP3, ITGA3, ITGA6, ITPR3, JAG1, JUP, KIF4A, KIFC3, KPNA2, KPNB1, KRT8, LAMB1, LAMB2, LAMC1, LAMC2,
LIF, LRPPRC, LTBP1, MAGED1, MAGED2, MAP1B, MARS1, MAVS, MCM4, MLPH, MSN, MTHFD1L, MTHFD2, MTOR, MTR, MVP, MYBBP1A, MYH10, MYH9, MYO1C, MYO1E, MYOF, NCAPD2, NLRP2, NOL6,
NOMO1, NOMO2, NOP2, NUMA1, NUP188, NUP205, OS9, P4HB, PARP1, PCK2, PDCD11, PDCD6IP, PDIA3, PDK4, PFAS, PFKFB3, PGD, PHGDH, PKM, PLAU, PLEC, PLK2, PLXNA1, PLXNB2, PRKDC,
PSAT1, PSMD1, PTBP1, PTPRF, PVR, PYGB, RETSAT, RGS3, RHOB, RNPEP, RP11-108O10.8, RP11-1275J23.3, RRM1, RRP12, SCD, SEC61A1, SESN2, SF3B1, SF3B2, SF3B3, SHMT2, SLC12A2, SLC1A4, SLC1A5, SLC27A2,
SLC2A1, SLC38A2, SLC39A1, SLC39A14, SLC3A2, SLC46A1, SMARCA1, SMC1A, SND1, SNRNP200, SPAG9, SPCS2P4, SPTAN1, SPTBN1, SQSTM1, SRC, SREBF1, STC2, STIP1, STRA6, SUPT6H, SYMPK, TCAF1, TFRC, TGFBI,
THBS1, TKT, TLN1, TNS3, TOP2A, TPR, TRIB3, TRIM28, TRPC4AP, TUBA1A, TUBB, TUBB4B, TXLNA, UBA1, UBC, UGGT1, USP5, VARS1, VCAN, VCL, VCP, VIM, VPS16, VTN, XPO5

Gene set: Montelukast Counteracts Virus-Induced Multiplication GSE68673 2
Study: GSE68673
